# Tucidinostat_Hs 766T

Organism: Homo sapiens
Source: Harmonizome dataset Tahoe Therapeutics Tahoe 100M Perturbation Atlas
Set type: drug perturbation
Association: gene-drug perturbation associations by differential expression of gene following drug perturbation
Measurement: gene expression by RNA-seq

Tucidinostat perturbation in Hs 766T cell line (Tahoe Therapeutics)

Increased expression (100):
CD55 TIMP3 LMO7 IL1RAPL1 PALM2AKAP2 PDE4D SLC35F3 PDLIM5 MTSS1 KCNMA1 HMGA2 AHNAK ST3GAL6 HERC4 INTS6 ALCAM RASAL2 PSD3 DPYD RABGAP1L ABI3BP ANO1 GBE1 EXT1 GRB10
HIVEP3 AKAP13 KLF5 HSPG2 RNF217 PALLD MECOM SULF2 RIGI LAMC2 EIF4G3 THSD4 ZSWIM6 RAD51B HDAC9 PHLDB2 CDH11 PRSS23 FUT8 ADAMTS6 ZC3HAV1 BCAR3 MTAP AMOTL1 TNS3
MAP4K4 FTH1 CSMD2 KIAA1671 EFNA5 MACF1 INPP4B UTRN RCOR1 SMYD3 KCNK1 MBOAT2 BRIP1 PLS3 EGFR CALB1 MPRIP DST JMJD1C NFATC2 DGKH PLXNA2 ABTB2 AGO2 EXOC4
ZEB1 TENM4 SOX5 ZMYND8 CUX1 MEGF6 CTBP2 FRMD4B GNB1 LPP IFI44L CDK6 SVIL IMMP2L ZC3H12C SIK3 DOK5 CRACDL TBC1D8 ABLIM3 CNTNAP3 DPYSL2 ATP2B4 LAMA4 PODXL

Decreased expression (100):
CLU, GAPDH, NAMPT, NDRG1, MEF2A, MT2A, B2M, HSP90B1, CUL4B, GOLGA4, RPS21, PTMA, TMSB10, RBM39, CEMIP, ARL6IP1, PLAT, KMT2E, DSTN, ITCH, ANLN, PGK1, KTN1, FLNB, ARFGEF2,
MYOF, DHRS3, KRT17, ARRDC3, RPS2, ITGA2, ENO1, LOC112694756, LMNA, TMSB4X, GPRC5A, RPLP2, LDHA, CANX, RPS6, POTEF, BCL2L1, NUCKS1, SERINC3, RPS13, S100A10, OGA, RPL11, RPS3, APLP2,
IGF2, TOP2A, RICTOR, CTNND1, PKM, ALDH3A1, KDM3A, COG5, MYH9, AKAP9, ZNF292, ITGA6, PRRC2C, KDM6A, TPX2, SUCO, MINDY2, GNAS, RIN2, YBX3, ERO1A, PJA2, RPS8, NPM1, EFHD2,
ACBD3, RPL7, SRP54, ARID4B, TNFRSF10D, BZW2, PDLIM1, RPS12, PNISR, EIF1, COPB1, ANXA2, CD99, GARS1, NFAT5, WASF2, RPS19, RBPJ, SEC31A, IFITM3, S100A2, RAB6A, YBX1, DPM1, LMAN1
